Gene set: CPC019 VCAP 24H-BRD-K07005393-10.0
Species: Homo sapiens
Database: Enrichr library LINCS L1000 Chem Pert
Set type: genes differentially expressed after treatment with a drug or compound
Resource: https://clue.io/

Up-regulated or higher (158):
AKAP13, CELF3, CHRM5, SNCA, EDA2R, PPIL2, PPP2R5B, REEP4, ATP2B1, OGFRL1, NPEPL1, HSD17B11, COX7A2, SYNGR3, CNKSR1, FGA, ADCYAP1, ADCK2, ID4, APOE, COTL1, CAPN1, PPP1R14B, CEP72, CAPRIN1,
ARHGAP33, RNASEH2A, CTF1, ITSN2, CDKN2D, GPD2, CLEC4A, ABR, ALDH2, RADX, DTNA, EDNRB, PRB1, NPY, EPN2, CCKAR, ITGA5, P2RY14, MVB12B, HOXB8, DOCK6, GTF2F1, CFH, ADH5, CALU,
ADAMTS8, TM4SF1, PTK2B, ADCY9, RPA1, PRDM5, ALPG, RREB1, PPFIBP2, RBCK1, XK, KHDRBS3, ACAA2, LSM14A, ITGB1BP2, CEP85, IGHM, MEST, CCDC144A, AKT1, PPIA, CTRB2, CRBN, PRX, QKI,
CCNA2, FNDC4, ERLIN1, ATP5MJ, ANXA2P1, ETAA1, FAM168B, KAT7, CUL5, SKIC2, SLC25A13, SOX11, ANGEL2, ASIC2, LIMCH1, ECHS1, SPAG7, LEPROTL1, ADAMTS7, GRID2, C5, NRTN, NRSN2, IDH3A, CASKIN2,
EZH1, HAX1, CREB1, PKP3, DNMT3L, CDHR1, ARHGEF18, POGLUT2, FOXF1, CACNA1I, DIO3, IQGAP1, ETV2, KAT8, RBM15B, GPER1, AP3S2, ESYT1, CES2, ALOX5AP, APIP, HBB, PRKCI, MLLT11, HAVCR1,
CETN1, DPYSL4, ARHGEF3, H2AX, PRKAG2, COCH, ETHE1, GNAT1, CYP2D6, MELK, SERPINB13, COX7B, DEFB1, AASS, NPM1, IL22RA1, BMP3, CDC14A, IL1R2, PID1, P2RY2, EN2, PLEC, HLF, AKR1C2,
FBXO9, B9D2, UNC93B1, IL27RA, NPR2, PRY, IMPDH1, ANXA2P2

Down-regulated or lower (113):
ACRV1 ACSL5 ADAMTS6 ADH5 ADPRM ALDOA ANKRD36BP2 APBA2 APOC4 ARID4A ARSD ASGR2 ASIC1 ATP2C1 ATP6V0A2 ATP6V1D ATRN AUH BCL2 BID BMP1 BRCA2 BSPRY C19orf53 C8A
CABIN1 CAPN2 CAPRIN2 CAPZB CASP3 CCND3 CCT5 CD14 CDC25A CDC27 CDK2 CENPC CHD9 CHI3L1 CINP CLCA1 CLIC3 CLINT1 CLNS1A CLSTN1 CMA1 CNOT4 CNTNAP1 COPB2 CR2
CREBL2 CSRNP2 CSRP2 CTNND1 CTTN CYB561D2 CYP1A1 DCTN1 DDX5 DLK2 DNAJC9 DPP6 EED EFCAB14 EIF4EBP1 EIF5B ELP1 EML3 EPRS1 ETNK2 ETV1 FBN1 FBXO11 FGFR2 FKBP4
FNTB FTCD FZD7 GAD1 GPRC5B H2AC6 HAND2 HCG4 HDGFL3 HLA-DRA HNRNPL IKBKB KDM5A KYAT3 LINC00115 LPGAT1 MTFR1 NIBAN1 PLXND1 PMVK PSME1 PSMG1 PTK2 RAP2A RFX5
RMDN3 SCAND1 SHB SINHCAF SMNDC1 SRC TEDC2 TGFBR2 TLE1 TLR4 UBE3B ZMYM2 ZNF862
